Organism: Homo sapiens
Source: Harmonizome dataset LINCS L1000 CMAP Chemical Perturbation Consensus Signatures
Set type: small molecule perturbation
Association: gene-small molecule associations by differential expression of gene following small molecule perturbation
Measurement: gene expression by L1000 assay

Increased expression (180):
MTCL2, SCAF11, TAF2, IRS1, GTF3C5, ZC2HC1A, LALBA, PRKD1, AMIGO2, USP14, GAS1, HPS5, MAB21L4, CYP3A5, MYCBP2, HS2ST1, SERPINA5, GPSM2, PPP1CB, POLR2J4, FHOD3, METAP1, THBS2, COL10A1, PTGER3,
LRRC40, ZMAT3, LIMK2, RNF31, PADI3, INPP1, ZNF629, SEC23A, API5, DAPP1, APPBP2, SLC6A2, DCPH1, MC4R, MFAP5, CHSY1, MTDH, LNPEP, EIF2S1, NOTCH4, PDLIM5, SKIC3, DCAF7, ASAP1, PDE9A,
RBM8A, SMNDC1, CCT6A, SERINC5, ATP10A, HOXC6, ZKSCAN1, SPON1, TRIM22, HELZ, CRYZ, MPZL1, TERF1, PANK3, LPP, DZIP1, SCNN1A, FAAP24, ADH1B, ADNP, PLAT, AFM, SERPINB13, NUP107, WASHC5,
RUFY2, PACS1, CLSPN, RAD54L2, BRD7, CSNK2B, FCN3, MUC16, TMX1, EIF2B2, FZD6, CAND1, SERPINA6, LRPPRC, BICD1, SMARCC2, TRAPPC13, ZMPSTE24, TUBG1, GAPDHS, PRND, HOOK1, BAZ2A, SH3BP5, LGR4,
UBE2D2, ZNF778, MBD2, NTM, MAP4K5, YTHDC2, SPTSSA, PTGER4, AGGF1, LMNA, PCNA, PCCA, DOCK4, DMAC2L, TTC19, ALPP, UBR5, ZFPM2, PSMC6, FRMD4B, C14orf93, ENPP1, ROPN1B, EMC2, FRMD4A,
VCAN, PLA2R1, RDH11, PGAP1, ZNF562, PHLDA2, ARFIP1, LRP12, MFGE8, ZNF217, ZNF200, ZNF3, SNAP23, MCCC1, CSNK1G1, TFDP1, EPB41L2, GMNN, SMCHD1, ASRGL1, CNOT6, CHTOP, SRBD1, HNRNPR, NR2F2,
ZFHX3, KNG1, IKBKB, TUBB6, BTG3, TMEM50A, TDO2, GFM1, TARS1, CLDN9, TLE4, TTPAL, ALDH5A1, EBNA1BP2, RUFY3, TP53BP1, LONP2, ZNF12, FAM120A, C7, DMD, CMTM6, VAMP7, ANKRA2, FKBP5,
BGN, PCDHB8, CAAP1, REC8, PLSCR1

Decreased expression (217):
ANKRD49, ANO10, RELB, LGALS8, IGHMBP2, ICAM1, ARL2, DIO3, MAP2K5, IL1RAPL1, TNFAIP3, NFKB1, COX8A, LPAR2, BLVRB, PLAUR, CXCL2, NDUFB2, GOSR2, UBE3C, H2BC14, PJA1, TAC3, MYL4, DNM1,
SLC11A2, SOD2, BPI, UBA52, CEACAM8, BIRC3, GRWD1, CD3D, ZNF552, H2BC3, FTL, CCDC93, CTSG, LDAF1, MINDY1, FCGRT, SERHL2, SELE, LIPF, PDK2, HIVEP3, DCAF17, ZNF253, CXCL8, DDX6,
GNB1, TSR2, ICAM4, FLNC, CD83, KRT38, ACOX3, IL6, LTB, PPP6R3, AKAP8L, CAMP, PTTG3P, SDF4, PDZK1IP1, NPC2, CHMP7, TSPAN15, TBXT, ZC3H12A, HCRT, RNASE3, STK32B, PRG2, PIK3IP1,
LGALS2, DPM2, BCL11B, PBXIP1, LYZ, ABHD17A, NFKB2, CA11, UPF1, CCRL2, ALDH2, EI24, CEP104, VAMP3, BDKRB1, PLVAP, RPL23AP7, AZU1, CD68, UQCRH, SLC2A3, OLFML2A, MTMR14, LTF, MS4A2,
ATP13A1, CNTNAP2, ATP6V0E2, CARS2, SIGLEC6, CCDC106, DGKE, HPGDS, FAM32A, MS4A3, GALNT12, CSF2, PADI4, AHCYL2, PANX1, PPP4R2, DBP, FYB1, GDNF, BMP2, TRAF1, NR1H3, PLD3, CYLD, CD247,
SPTBN4, GPATCH3, INTS12, KRT33A, ZNF175, GAL, ABL1, BCL3, MMP8, STXBP1, RAB1B, MAN1C1, ZNF202, CDK5, IL24, ADRA2A, KSR1, FBRS, PIH1D1, IL6ST, CD6, CDKL5, SULT4A1, ASMT, LCN2,
PLPP3, TNIP2, MRPL49, MYL7, INPP5J, FST, DUSP13B, FAM110D, KRT33B, APOBEC1, S100A7, ALG8, COXFA4L2, POLR2C, LY9, KLF8, MANBA, MNX1, TMEM184B, ANKRD40, GKN1, TP53I11, CXCL3, SNTA1, ABHD5,
COX6A1, KXD1, DMPK, SLC9A1, HOXC11, ACTC1, DEFA4, SPRING1, MTCH1, RHOBTB1, S100A12, AGRP, TP53BP2, DCTN5, GNG11, FOXF1, FOXL1, GAST, ZNF571, RGS2, MYOG, NMRK1, OTUB1, FOXN1, ANAPC13,
SZRD1, CLCN1, SEL1L3, CD160, CEACAM6, ISCU, SGCA, PDK1, CCL20, SCNN1D, ATRAID, EIF2D, HK3, KRT34, SACK1E, PTMA, TLE3

Gene list: BRD-K45628030
